Organism: Mus musculus
Source: Enrichr library HDSigDB Mouse 2021
Set type: gene signatures collected for Huntington's disease research
Resource: https://www.hdinhd.org/

Genes (127):
Acmsd, Acsbg2, Actrt3, Adrb1, Afm, Ager, Amigo3, Arc, Art1, Asb10, Asb14, Avil, Batf3, Bcl2l15, Bcl3, Bhlhe40, Btnl2, Calhm3, Capstert, Cbx8, Ccdc188, Ccl3, Cish, Clrn3, Cox7b2,
Csnk2a2ip, Csrnp1, Depp1, Dnajb5, Dusp1, Dusp2, Dusp5, Dusp6, Eef1akmt3, Egr1, Egr2, Egr3, Egr4, Fos, Fosl2, Frk, Fscn2, Gadd45b, Gpr19, Gpr3, Gpr6, H3c15, Hand1, Hic1, Hnf1a,
Hoxa1, Hoxc13, Htr4, Icos, Irs2, Junb, Kcnk7, Kdf1, Kdm6b, Klf10, Klf14, Lcn2, Liph, Loxhd1, Lrrc26, Ltb4r2, Map3k7cl, Mat1a, Midn, Mnt, Muc1, Nab2, Nfkbid, Npb, Npy2r,
Nr4a1, Nrn1l, Nrtn, Pdilt, Per1, Per2, Phlda1, Plaat5, Plk3, Pmis2, Pnmt, Prnd, Ptprcap, Qprt, Rab44, Rad51ap2, Rasef, Rcvrn, Rel, Rnf17, Rps13, Samd13, Scn4a, Sctr, Sertad1,
Sik1, Slc10a1, Slc16a8, Slc22a2, Slc25a25, Slc30a8, Slc9a3, Spag6l, Spata2l, Spp2, Stk40, Stkld1, Stx11, Sucnr1, Tafa3, Tas1r2, Tiparp, Tlr8, Tmco5b, Tmem139, Tmem184a, Trav15-1-dv6-1, Trpm1, Usp44, Vgf,
Yjefn3, Zfp57

Gene list: Genes Changed By 1.0 Mg/Kg PDE10A Inhibitor In Striatum Of HdhQ175 Mice GSE89505
Study: GSE89505
